Set: CPC014 A549 6H-s1205-10.0
Species: Homo sapiens
Database: Enrichr library LINCS L1000 Chem Pert
Set type: genes differentially expressed after treatment with a drug or compound
Resource: https://clue.io/

Up-regulated or higher (69):
- ADCY9 (adenylate cyclase 9)
- ANGEL2 (angel homolog 2)
- AOX1 (aldehyde oxidase 1)
- ARHGAP19 (Rho GTPase activating protein 19)
- ARHGAP22 (Rho GTPase activating protein 22)
- BTG1 (BTG anti-proliferation factor 1)
- C2CD2L (C2CD2 like)
- CCNC (cyclin C)
- CEND1 (cell cycle exit and neuronal differentiation 1)
- CHML (CHM like Rab escort protein)
- CMAS (cytidine monophosphate N-acetylneuraminic acid synthetase)
- CPSF7 (cleavage and polyadenylation specific factor 7)
- DOCK6 (dedicator of cytokinesis 6)
- DPT (dermatopontin)
- EID1 (EP300 interacting inhibitor of differentiation 1)
- FBXO24 (F-box protein 24)
- GCLC (glutamate-cysteine ligase catalytic subunit)
- HNRNPA3 (heterogeneous nuclear ribonucleoprotein A3)
- HNRNPD (heterogeneous nuclear ribonucleoprotein D)
- HSPA1L (heat shock protein family A (Hsp70) member 1 like)
- HSPB6 (heat shock protein family B (small) member 6)
- IER3IP1 (immediate early response 3 interacting protein 1)
- IFNAR1 (interferon alpha and beta receptor subunit 1)
- IFNW1 (interferon omega 1)
- IGF2R (insulin like growth factor 2 receptor)
- IGFALS (insulin like growth factor binding protein acid labile subunit)
- IGHM (immunoglobulin heavy constant mu)
- IL22RA1 (interleukin 22 receptor subunit alpha 1)
- INF2 (inverted formin 2)
- IQGAP1 (IQ motif containing GTPase activating protein 1)
- ITGA2B (integrin subunit alpha 2b)
- ITGB4 (integrin subunit beta 4)
- ITGB5 (integrin subunit beta 5)
- ITIH4 (inter-alpha-trypsin inhibitor heavy chain 4)
- JUN (Jun proto-oncogene, AP-1 transcription factor subunit)
- KCNH6 (potassium voltage-gated channel subfamily H member 6)
- LMO4 (LIM domain only 4)
- MAPRE3 (microtubule associated protein RP/EB family member 3)
- MSX1 (msh homeobox 1)
- NOS2 (nitric oxide synthase 2)
- NPAS2 (neuronal PAS domain protein 2)
- NPHS1 (NPHS1 adhesion molecule, nephrin)
- NR0B1 (nuclear receptor subfamily 0 group B member 1)
- NR0B2 (nuclear receptor subfamily 0 group B member 2)
- NR3C1 (nuclear receptor subfamily 3 group C member 1)
- NR4A3 (nuclear receptor subfamily 4 group A member 3)
- NRP1 (neuropilin 1)
- NRXN2 (neurexin 2)
- PAX4 (paired box 4)
- PHC1 (polyhomeotic homolog 1)
- PPFIBP2 (PPFIB scaffold protein 2)
- PPIA (peptidylprolyl isomerase A)
- PPP1R10 (protein phosphatase 1 regulatory subunit 10)
- PRDM16 (PR/SET domain 16)
- PRPF18 (pre-mRNA processing factor 18)
- PRPSAP2 (phosphoribosyl pyrophosphate synthetase associated protein 2)
- SHTN1 (shootin 1)
- TAF1D (TATA-box binding protein associated factor, RNA polymerase I subunit D)
- TAF6 (TATA-box binding protein associated factor 6)
- TGFB2 (transforming growth factor beta 2)
- TM4SF1 (transmembrane 4 L six family member 1)
- TMEM161A (transmembrane protein 161A)
- UCP3 (uncoupling protein 3)
- UGGT1 (UDP-glucose glycoprotein glucosyltransferase 1)
- WFDC8 (WAP four-disulfide core domain 8)
- XK (X-linked Kx blood group antigen, Kell and VPS13A binding protein)
- YIPF1 (Yip1 domain family member 1)
- ZBTB24 (zinc finger and BTB domain containing 24)
- ZNF512B (zinc finger protein 512B)

Down-regulated or lower (134):
LIPA, EXOC3, PSME2, HEBP1, USP14, AVPR1A, NREP, NOSIP, CNTLN, BNC2, ICAM1, CCR9, LPGAT1, FAM135A, AGK, OXA1L, ADH5, DMAC2L, SKIC2, NNT, ASIC2, CCDC33, HLTF, ABLIM1, MMP1,
CCL18, DNAJA3, CARMIL1, GALNT11, BSPRY, AGRP, NALF2, FOXA2, EP300, ARID5B, PSMD2, AMDHD2, FTCD, CD86, FAM149B1, COL9A2, GNA12, NPC1, GFER, ARPC2, DDX19A, GATA3, HROB, RECK, EED,
CA12, KAT6A, PMP22, ZNF586, STAT5B, AQP1, ITGB3, XBP1, NPBWR2, PTK2B, RXYLT1, BHLHE40, ARHGAP25, DPF2, GABBR2, METRN, CACNB1, FNBP1, ABCG1, INPP1, EPS8, ESS2, ADAM11, HSPH1, CHTOP,
PHGDH, RHOV, KIF14, TMCO1, FDFT1, AUH, ARHGAP32, GTF2E2, CCT8, DPP6, PHKB, AURKA, CHIC2, TIMP2, BTC, SH3BP5, CNGB3, HLF, CCND3, TMEM109, BCR, MELK, JMJD6, CXCR4, PLSCR3,
RAC2, CLDN11, ACADL, SMNDC1, FKBP4, CLPTM1, DEPDC5, CCL5, NUSAP1, CLDN7, ABCA1, CD81, CFLAR, ISOC1, CYP27B1, CASKIN2, CHI3L1, ATP6V1D, DAXX, ANGPTL2, NUS1P3, ATP6V1C1, IGHM, AMACR, B3GALT1,
HIKESHI, HAND2, CACNA1I, GNAS, DAAM1, CASP3, RAB3GAP1, HNRNPH2, CBFB
